Organism: Homo sapiens
Source: Harmonizome dataset LINCS L1000 CMAP CRISPR Knockout Consensus Signatures
Set type: gene perturbation
Association: gene-gene associations by differential expression of gene A following perturbation of gene B
Measurement: gene expression by L1000 assay

Increased expression (249):
S100A9, S100A8, ADH1B, RPS4Y1, CSTA, MFAP5, SHOX2, SERPINF1, CCL20, BCHE, ASPN, CTSK, CD14, ITGAM, TCTA, TMEM45A, SLC39A8, CHI3L2, DCN, CRABP2, GRIA2, APBA2, IRS2, CEACAM6, PRAME,
STK10, ALOX5AP, CEL, CYP1B1, THAP10, S100A7, TMEM158, FGR, KRT6A, DPP8, TBC1D31, CDC42EP3, CCNB1IP1, G6PD, RNASE1, CHGB, EDEM3, EGR2, BTBD3, NVL, HSPA2, BEX1, CLPX, CD83, IFNGR1,
ACSL1, APOD, TSPAN7, MS4A4A, NPM3, SOX11, COMT, RPIA, TIMP3, FAR2, PON3, TDO2, CD163, ITGB2, GALNT12, HACD1, PLS3, CKAP4, SLC1A3, MMP9, PTK2, TNFAIP6, SERPINB2, SEMA3C, CHI3L1,
TLK2, RGCC, MYO1B, AQP9, HPGDS, S100A2, PMP22, DUT, MEOX2, TSEN2, ADAMDEC1, FABP4, IL13RA2, RGS16, CCNA2, SKP2, QPCT, EPB41L3, AP1S2, MAB21L1, GLCE, PCNA, ADORA2B, SNAI2, HSD17B6,
INSM1, SUPV3L1, EREG, PEA15, LRP12, C3, MOXD1, EXPH5, SDC2, DUSP10, RNPS1, ALDH3A2, FEZ1, RGS1, SNX10, HIRA, PIP, DDX3Y, MEST, MS4A6A, LTF, DEGS1, HPGD, UBL3, PSMD3,
TOX3, MAGEA3, APMAP, TWIST1, NEUROD1, CDC45, FZD3, CPB1, AMPH, MCOLN1, MGAT2, SAMD4A, UBR7, PLN, NIT1, COPA, MCM6, DKK2, COL11A1, AP5M1, CANT1, PIAS1, BCL2A1, SUN1, F12,
TENT4A, PLCB4, NCAM1, CDC42SE1, BAG2, SAMSN1, NCF2, STX4, MAN1C1, NDRG2, C5AR1, TMEM255A, KCNS3, STAM, SERPINA3, CLDN1, LAMP3, DDIT3, KLF9, PRDX4, TRIB3, SCGB1A1, FOXE1, COL5A2, SRD5A1,
CNN3, FZD7, PPIC, CTSH, CTNNA2, CP, HPCAL1, DCHS1, STMN2, ZWILCH, RAB33A, ZFPM2, PPIB, ZNF12, GNE, GABRP, CXCL8, PCSK6, GSAP, ADARB1, TGM2, OXA1L, GATM, ZIC1, RNF144A,
GEM, RBPJ, VASP, EIF1AY, FABP7, GNA14, CXCL5, USP9Y, FCER1G, NAMPT, MMP8, BUB1B, CREB1, CCR1, VSIG4, CD69, CD99, GCG, MSR1, THBS2, AKT3, HOPX, NUDT11, SMAD5, CNR1,
GIMAP6, OLFML2A, NOL11, NFE2L3, CCL19, ISLR, BID, PTPRK, ANKRD10, CLDN8, CEACAM8, KRT19, USPL1, CEP15, DIPK1A, FIRRM, SLC30A5, AGPAT5, DNMT1, ABCA8, HCRT, TYROBP, GNAS, HDAC9

Decreased expression (250):
SIRT3, TMT1A, IGFBP2, FOLR1, PLAAT3, BST2, CYBA, ZNF185, PLK1, ASRGL1, CDKN1C, IGFBP5, NUDT4, ADD3, MT1H, MXRA7, PUF60, GSTM3, PLAAT4, PHLDA1, ID4, CGA, TTC39A, MT1G, CDKN1A,
CRIP1, ELF3, AQP3, F2RL1, FGFR3, CNDP2, IFITM1, CDKN1B, MT1F, TM4SF1, SLC39A4, TESC, TFF1, E2F2, GMDS, RAB11FIP1, SERINC5, PEBP1, CDH1, EIF5A, CD9, SAT1, BPGM, MYL6B, NPY,
IL2RG, LYPD1, LSM5, MT1HL1, BMP2, ADIRF, CHKB, TBL1X, IMPA2, SCNN1A, VAMP8, CKS2, EZR, DLK1, WFDC1, PDE2A, AMDHD2, MT1X, FBXO21, MSLN, FGFR1, NDRG1, CFI, IL17RB, MAMLD1,
FXYD2, R3HDM4, LYZ, PTPRCAP, ARMCX2, PF4, COL9A3, PPP3CA, CX3CL1, GRAMD1C, VDAC1, NPY1R, HBZ, MZB1, MDK, KLHL21, H1-10, SH3TC1, HACD2, RAB4A, FST, RRAS2, SPINT2, JPT1, SCUBE2,
ARL6IP1, TOMM34, RBM47, MXD4, MBNL1, ABCC4, NUP93, CARHSP1, ABAT, LTBP2, ATP8B1, CRIP2, ALCAM, VTCN1, DPEP1, AKIRIN1, SULT1C2, ASH2L, CRLF1, SPON1, HOXC6, KRT8, MRPS16, FOXG1, MKNK2,
SLPI, PSMB8, MCAM, MRPL28, OSBPL10, AFP, CCNG2, SLC2A1, MFAP2, TTR, APOBEC3G, DOK5, BAMBI, METTL9, MME, CHMP4A, MSX1, PTPRN2, ALDH2, RAB29, BMP6, LRP4, NLRP2, ACP3, DDAH2,
MUC5AC, MT1E, FZD5, TBL1XR1, CALB1, CHST15, ID1, GPC3, ATP6V1A, TNNT1, LPIN2, IFRD2, BDH2, BHLHE41, PSAP, EPCAM, SLC17A3, TFPI, CSGALNACT1, TFDP1, POLR2D, PXMP2, PFKFB3, PPBP, DMTN,
SCD, NEDD9, SCRIB, VNN1, MT2A, ATP2A3, SIGLEC15, RASAL1, MICB, AK4, CA2, NAP1L4, SORL1, SST, BMX, TXNL4A, GPD1L, HMCES, TNFRSF4, VPREB1, PSCA, NFATC3, GLYAT, GSDMD, RPS27L,
RGS4, SERPINB1, SEMA3B, BCR, EPS8L2, XIC, SGCE, CTSV, PKP3, PDGFA, GUK1, RASSF7, BICC1, DHRS11, NPAS2, WASF2, FNBP1L, ADM, ARPC4, SMCO4, BLTP2, SOX17, NPTX1, ZNF721, ANO10,
EPS8L1, APOA1, CPE, ZNF160, QPRT, KLK12, HAL, ITGA10, PRCP, COL2A1, H1-0, CIRBP, RFNG, PIM2, ATP9A, PLSCR4, TECR, TAP1, SIGIRR, BBLN, MAP4K4, TBPL1, JAG2, KLK11, CLIC3

Gene set: CLCN7
chloride channel, voltage-sensitive 7. The product of this gene belongs to the CLC chloride channel family of proteins. Chloride channels play important roles in the plasma membrane and in intracellular organelles. This gene encodes chloride channel 7. Defects in this gene are the cause of osteopetrosis autosomal recessive type 4 (OPTB4), also called infantile malignant osteopetrosis type 2 as well as the cause of autosomal dominant osteopetrosis type 2 (OPTA2), also called autosomal dominant Albers-Schonberg disease or marble disease autosoml dominant. Osteopetrosis is a rare genetic disease characterized by abnormally dense bone, due to defective resorption of immature bone. OPTA2 is the most common form of osteopetrosis, occurring in adolescence or adulthood. [provided by RefSeq, Jul 2008] (NCBI Entrez Gene Database, 1186)
Link: https://ncbi.nlm.nih.gov/gene/1186
